Roles Diabetes Candidate Tcf7L2 GSE95029 1
Mus musculus, Enrichr library RNAseq Automatic GEO Signatures Mouse

Study: GSE95029
Set type: genes differentially expressed between conditions of a GEO RNA-seq study

Up-regulated or higher (250):
Ttyh1, Hr, Add3, Lrrc75b, Sulf2, Pdgfra, Iglon5, Arhgap44, Sgcb, Xxylt1, Zc3h4, Zfp1005, Sema4c, Med6, Pomt2, Hoxb13, Tmcc2, Daam2, Slc35b4, Zfp811, Mecom, Tmod3, C2cd5, Dpf1, Cul9,
Pnma8b, Boc, Mxd3, Gm7889, Prkar1b, Glis1, B3gnt2, Hunk, Cped1, Tmem169, Galnt12, Cenpl, Ccdc8, Mturn, Rin2, Matn4, Tmem91, Ldlrad3, Efna3, Chst8, Xpc, Tubg2, Akt1, Rcan1, Rxfp1,
Egfl7, Klhl20, Reck, Capzb, Rpl21-ps3, Efnb1, Tmem126b, Pigc, Kcnip3, Hic2, Tiprl, Mrps6, Pianp, Nme7, Podn, Pcolce2, Cacna1b, Cryl1, Ifitm10, Galnt4, Slc16a2, Gm8783, Peg3, Chst12, Slitrk5,
Prickle1, Igsf3, Baiap2l1, Rab29, Fgfr3, Gm5784, Smim30, Grb10, Tada1, Sertad3, Pdcd4, Cacna1g, Lgr4, Actn3, Itpkb, Hspa2, Gm5898, Sptb, Itsn1, AA414768, Kank3, Nedd4, Kifap3, Fbxo2, Id4,
Chn2, Lrrc17, Mgat4a, Anpep, Slc4a8, Angpt2, Fam20c, Zfp637, Scara3, Slc35f5, Rbbp5, Rpap1, Lhx9, Gm28230, Acvrl1, Tcf7l1, Sdhaf4, Mxd4, Clmn, Pcdhb9, Ap2s1, Zfp212, Cish, Fkbp14, Ece1,
Cdon, Clca3a2, Zfp395, Dlec1, Brinp3, Gatd1, Cxcl12, B4galt1, Slc6a6, Wdr91, Slc37a3, Fbln5, Dcst1, Ift122, Glo1, Atp8b2, Fbxo36, Disp1, Mgp, Fhod1, Ddx47, Styxl1, Zfta, 4930523C07Rik, Pcdhb11,
Mdm4-ps, Plekhg3, Akap6, Twf1, Pcdhga5, Scml2, Mtrfr, Oaz2, Chi3l1, Pcdhgb4, Lancl1, Coa3, Arhgap31, Vipr1, Galnt9, Lrp6, Cnih2, 4930579G24Rik, Zfp667, Zfyve1, Gm15801, Ccdc183, Nbl1, Pcdhga6, Pcdhga10,
Armh1, Pcdhb8, Ror1, Gcfc2, Dennd2a, Casp2, Cpsf3, Tnfrsf21, Gm21596, Tmem141, Tcaf2, Evl, Agap2, Glt28d2, Grep1, Plcb3, Pcdhgb2, S100b, Gm6430, Ankrd23, Shc1, Tec, Chsy1, Plekha8, Ntrk2,
Dnaja4, Rgs9bp, Arrdc4, Cntfr, Rab12, Phf14, Vmac, Ppp2r5c, Med25, Efna2, Arap1, Nrxn2, Gm7964, Mbd4, Kcnn1, Adamts17, Pcdhb10, A430033K04Rik, Wbp1, Fam124a, Smpd4, Tspan11, P3h3, Abi3bp, Zfp862-ps,
Gm10241, Antxr1, Plekhg5, Nqo1, B4galnt4, Tpst1, Ext1, Nphp3, Xrcc2, Spin4, Pabir2, Tmem121, Gm17970, Rbbp9, S100a11, Il4i1, Nrbp2, Nudt14, Tcf7l2, Mospd3, Phex, Mfap2, Plpp3, Snn, Wdr35

Down-regulated or lower (250):
1700066M21Rik, 5730455P16Rik, 5730480H06Rik, Aars1, Abcb1a, Abcb7, Abcc4, Aff4, Aftph, Alcam, Amfr, Angptl6, Anxa9, Ap1b1, Arhgap12, Arhgef2, Arih2, Arl14ep, Ascc2, Asns, Aspscr1, Atf3, Atf4, Atp2a3, Azi2,
Bcat1, Bche, Becn1, Bend4, Bicd2, Blnk, Ca6, Canx, Carnmt1, Cars1, Cask, Cass4, Ccdc85a, Ccl5, Cd47, Cenpv, Cep68, Cers2, Cggbp1, Chac1, Chka, Cisd2, Clcn3, Cln8, Cpsf6,
Csmd1, Cyb5r1, Dcbld1, Ddit3, Ddx19b, Ddx52, Dgke, Dmd, Dnaaf10, Dnajb11, Dph5, Dtwd1, Eif2s2, Eif4enif1, Eif6, Elp5, Enpp2, Erich1, Erlin2, Ern1, Ero1a, Ero1b, Ets2, Extl1, F11r,
F2r, Fbxo42, Fbxw11, Fem1b, Fhod3, Foxg1, Fxr2, Gadd45a, Gata3, Gdap1l1, Gm14444, Gm43302, Gm43517, Gm7592, Gng5, Gnpnat1, Got1, Gpbp1, Hax1, Hbegf, Herpud1, Hhip, Hint1, Hoxb2, Hspa4l,
Hyou1, Iars1, Ica1, Rif1, Kansl2, Kat7, Kcnj2, Kif5b, Ktn1, Leprotl1, Lif, Lig3, Lipa, Mafg, Mafk, Magt1, Manea, Map2k1, Mark1, Mast2, Mat2b, Mbtps2, Mid2, Mrm1, Msi2,
Msln, Mtdh, Mthfd1l, Mtmr3, Naa35, Nabp2, Nae1, Nars1, Ndrg1, Nedd9, Nfe2l1, Ninj1, Nmnat3, Npepps, Nudcd3, Nup107, Odad4, Oxr1, Pafah1b1, Paqr3, Pck2, Pde1c, Pdzd8, Phactr4, Phf10,
Pkn2, Plcd4, Polr3c, Ppp1r12b, Ppp1r15a, Ppp3r1, Ppp4r3b, Prkd1, Psmc6, Psmg4, Ptgs2, Ptp4a3, Ptpn22, Lars1, Ptprq, Purb, Pwwp2a, Rab11fip1, Rab39b, Rabep1, Rap1gds1, Rap2c, Retreg1, Rex2, Rhbdd1,
Rnd1, Rnf114, Rnf115, Rnf130, Rnf138, Robo1, Robo2, Rps6ka3, Rps8-ps1, Rsph3b, Rwdd1, Samd8, Seh1l, Sema6a, Sesn2, Siah2, Slc16a3, Slc1a4, Slc25a28, Slc25a4, Slc30a4, Slc35b1, Slc38a1, Slc39a11, Slc3a2,
Slc41a2, Slc6a9, Slc7a11, Slc7a1, Slc7a5, Sox11, Spcs3, Spns3, Spryd3, Sqstm1, Srr, Stambpl1, Stbd1, Steap1, Styx-ps, Syngr2, Taf15, Tars1, Tbc1d31, Tbpl1, Tcea1, Tenm3, Thbd, Tlk2, Tnpo1,
Tpd52, Traf2, Trib3, Trim25, Tspan7, Ttc1, Ttc19, Ttc39b, Tvp23b, Ube2e1, Ube2g1, Usp32, Vps54, Wars1, Wwp1, Xlr, Xpot, Yars1, Yeats4, Zbtb18, Zcchc10, Zdhhc12, Zfp1010, Zfp982, Zmiz2
